Myotonic Dystrophy 2 Up-Regulated Genes In Human Skeletal Muscle GSE86356
Mus musculus, Enrichr library HDSigDB Mouse 2021

Study: GSE86356
Set type: gene signatures collected for Huntington's disease research
Resource: https://www.hdinhd.org/

Genes (462):
Abcc5, Abcg1, Abcg8, Abhd12b, Ace2, Ackr2, Acmsd, Actl7a, Actl7b, Adam11, Adcy10, Adh4, Adora3, Ago4, Agtrap, Alb, Amn1, Ampd3, Ang6, Ankrd10, Anxa8, Aoc2, Ap1m2, Ap2b1, Ap3b2,
Apoa1, Apod, Apom, Arl8b, Armc12, Armc8, Armh2, Arpp21, Arrdc3, Arsg, Atg9b, Atoh7, Atp6v0a1, Atp6v0d1, Atp6v1g2, Aurkc, Awat2, B3gnt4, B4galt5, Bbox1, Bco1, Bex1, Bglap2, Bicdl1, Bicdl2,
Blcap, Blm, Blnk, Bzw1, C2cd4d, Canx, Capn12, Capns1, Capns2, Catsper3, Catsperb, Cblif, Ccbe1, Ccdc6, Ccdc93, Ccl2, Ccna1, Ccnb3, Ccr7, Cd55, Cdc42ep3, Cdc7, Cdkl4, Cdkn1a, Cdkn2b,
Cdo1, Cebpz, Celf1, Celf6, Cenpu, Cers3, Ces4a, Cfap184, Cfap221, Cfap45, Cfap91, Cfp, Chac1, Chchd6, Chd5, Chgb, Chmp4c, Chrna1, Cited1, Cldn2, Cldn25, Clvs1, Cngb3, Cntd1, Cpa2,
Cpeb2, Cpne5, Cpne6, Cr2, Crp, Crtac1, Crym, Ctsl, Cttn, Cyp11a1, Cyp4x1, Cyp8b1, Dap3, Dcaf4, Dcst1, Dcst2, Dctn2, Ddb1, Ddc, Ddost, Derl3, Dlx5, Dusp15, Dusp23, Dynlt5,
Efcab7, Efcab8, Eif2b2, Eif3d, Eif4ebp2, Eif4ebp3, Elovl7, Endou, Ephx3, Erp27, Errfi1, Esr2, Etf1, Etnk2, Etv5, Fabp1, Fam20a, Fam222b, Fam241b, Fam72a, Fank1, Fcmr, Fgb, Figla, Fignl2,
Foxa2, Foxs1, Fstl4, Fstl5, Ftx, Fuca1, Fxyd7, Gad1, Galnt13, Galnt15, Galnt3, Gcm2, Gcsam, Gfpt2, Glra1, Gls2, Gnat1, Gnb3, Gnl2, Golt1a, Gosr2, Gpr107, Gpr143, Gpr158, Gpr27,
Gpr88, Grin3b, Grm2, Gsdma2, Guca1b, H2az2, Havcr1, Hey2, Hmga2, Hmgb2, Hmgb3, Hmmr, Hmox1, Hotairm1, Hpse, Hpx, Hrob, Hs6st3, Ice1, Ifnk, Igsf23, Il1rl1, Il20, Il20ra, Il20rb,
Il24, Il6, Ildr1, Inhbc, Insl6, Ipo8, Ippk, Iqgap3, Itga10, Kcnc2, Kcne1, Kcns2, Kcnv2, Kcp, Klhl35, Kptn, Krt23, Krt7, Krt81, Krt83, Krt86, Letmd1, Lif, Lin28b, Lipg,
Lrg1, Lrguk, Lrrc71, Lrrc8b, Lrrc8d, Lrrn3, Ly6g5c, Ly6h, Maob, Map1lc3b, Map3k19, Mchr1, Mdm2, Medag, Mep1b, Mfsd2a, Midn, Milr1, Mmp10, Mmp3, Mpo, Mpzl3, Mroh2b, Mrrf, Mucl3,
Musk, Mycbp, Myf6, Myh6, Myl12b, Nbr1, Ndor1, Nek8, Nle1, Nnmt, Noxred1, Nppa, Nuak1, Nudt18, Nup62cl, Nup93, Nxf7, Nxpe2, Nxph4, Ociad1, Ociad2, Odad3, Onecut2, Orm1, Otoa,
Ovgp1, P4ha1, P4ha3, Pak2, Paqr6, Pcdha10, Pclo, Pcsk1, Pde6a, Pdlim1, Pepf, Pfkfb2, Pfkp, Phf24, Pip, Pip4k2c, Pip5kl1, Pipox, Pkhd1l1, Pkp2, Plac1, Plcxd2, Plekha3, Plekhb2, Plekhd1,
Plet1, Plg, Pnck, Pnma2, Polr2a, Ppp4r4, Pprc1, Prkaca, Prkar1a, Prkcz, Proser2, Prr13, Prrx2, Psen1, Psmd8, Ptges, Ptgir, Ptk6, Ptprh, Ptrh1, Pttg1, Ptx3, Rab44, Rad51, Rbm3,
Rbm8a2, Rbp7, Rdh12, Reps2, Rfx8, Rgs20, Rgs22, Riok3, Ripor2, Rlbp1, Rmi2, Rpgr, Rsph4a, Rsph6a, Rtl3, Rtl9, Rxfp2, Saa2, Saa4, Scarb2, Scgb3a1, Schip1, Scn5a, Scnn1b, Sdf2l1,
Sdr16c5, Sdsl, Sec14l4, Sec24b, Sel1l, Sema3e, Septin12, Septin4, Serinc3, Serpina10, Serpinb8, Serpinc1, Sfmbt2, Sft2d2, Sgpp2, Sh2d5, Shank1, Six3, Slc12a1, Slc16a6, Slc26a2, Slc26a8, Slc35f4, Slc46a2, Slc47a1,
Slc52a2, Slc52a3, Slc5a9, Slc6a16, Slc6a17, Slc8a2, Slitrk4, Smg1, Smpd2, Snx24, Sobp, Socs1, Sorcs3, Sp5, Spaca4, Spag9, Spats2, Sqor, Srd5a2, Srpk1, Sstr5, St6galnac5, Stc1, Steap2, Strc,
Stx3, Syce1, Syne2, Taf7l2, Tbx19, Tbx5, Tex38, Tfap2c, Tgfb3, Tigd3, Timd4, Tjp3, Tk1, Tmc2, Tmem102, Tmem107, Tmem198, Tmem217, Tmem232, Tmem33, Tmem40, Tmem72, Tnfrsf11b, Tph1, Trbv17,
Trem1, Trex2, Trim27, Trpc4ap, Trpc5, Tspan1, Tspan7, Ttc13, Ube4a, Ubqln1, Ubr7, Ufd1, Ulbp1, Usp31, Usp32, Usp50, Vmo1, Vpreb3, Vps37a, Vstm2l, Vtcn1, Vwce, Wdr72, Wnt3, Wnt3a,
Xbp1, Xcr1, Xdh, Xpnpep1, Xpnpep2, Ydjc, Yod1, Zcchc12, Zfas1, Znrf2, Zp1, Zpld1
